Gene list: BRD-K12951693
Species: Homo sapiens
Database: Harmonizome dataset LINCS L1000 CMAP Chemical Perturbation Consensus Signatures
Set type: small molecule perturbation
Association: gene-small molecule associations by differential expression of gene following small molecule perturbation
Measurement: gene expression by L1000 assay

Increased expression (49):
GNAI1, MAP4K4, DNAJC22, ACOX3, STAT5B, ELOVL5, EDEM1, TPST1, HSD17B10, APBB2, TOX3, KIF16B, USP2, GUF1, DNM1L, CSHL1, PIEZO2, MAP3K1, F2R, TOPBP1, UTP20, RASGRP3, NGRN, AKAP6, ALDOA,
XPO6, KIF2A, TUBA1A, SPINK1, MAP2, SPRYD7, IPO8, HSD11B1, SIGLEC6, TMEM144, MSRB1, ATP5ME, FBXO42, RIMS1, MDH2, LRRC17, STK39, CLPX, TMEM186, MYO16, PCDH17, CSNK1G3, STK4, PRKG1

Decreased expression (68):
HPRT1, CAMSAP2, PSMD4, TRH, ENOSF1, WAC, CD96, DUS1L, SLC22A2, CHRNA10, ZNF185, BCAS3, MRPL9, NEU3, FLVCR2, SLC9A8, RNF114, ADRM1, TAF4, PRKACG, MCUR1, TGM4, RMDN3, LUC7L2, MAU2,
LMAN1L, SLC12A7, PRLR, DNAH2, ERAL1, EPHB6, RUVBL1, MT4, AGO2, TLR5, CSN2, WDR45B, TMEM39B, SH2D4A, IL15RA, FLAD1, TLX1, H2BC5, CPNE1, VENTX, DSCR4, PODXL, TOR1A, CEP57, EYA2,
HMHB1, PTGER2, CUBN, TRAPPC10, TCF7L2, FAM76A, NPHP1, SLC25A37, CSN3, APOM, SEPHS1, CCNB2, RPL14, AHCY, CNDP2, CD68, MBNL3, CALHM2
